# CRCGN014_HEPG2_24H:O21

Organism: Homo sapiens
Source: Harmonizome dataset Carcinogenome Chemical Perturbation Carcinogenicity Signatures
Set type: small molecule perturbation
Association: gene-small molecule perturbation associations by differential expression of gene following small molecule perturbation
Measurement: gene expression by L1000 assay

chlorendic acid 39.8 um perturbation at 24 h in HEPG2 (Carcinogenome)

Increased expression (13):
BPHL, MYLK, CIAO3, PRR15L, CGRRF1, TREM1, IDE, RRS1, GSTZ1, CHAC1, CHN1, MAST2, AP1S2

Decreased expression (14):
DNM1L, CDC20, LAP3, ZNF586, ST6GALNAC2, ITFG1, SLC7A5, PKIG, CASP7, GNAS, TCTN1, HLA-DMA, SYNGAP1, CRELD2
